WHI-P154
Homo sapiens, Enrichr library LINCS L1000 Chem Pert Consensus Sigs

Set type: genes differentially expressed after treatment with a drug or compound
Resource: https://maayanlab.cloud/sigcom-lincs/#/Download

Up-regulated or higher (240):
TNFSF10 ABHD4 MAP2K6 RARRES1 PPA2 SH3BGRL TMT1A GPM6B GPNMB RSL24D1 ROBO1 BAMBI COX7A2L HERPUD1 ACOT13 BASP1 ANKRA2 MRPS27 ASNS SEMA4A SLC35A5 PLAAT4 SCN3A GRB7 GREM2
CTH LY96 CDKN1B AKR1C3 GSDMB HBB PTPRD S100P PPP1R3C GALNT7 HAUS4 YBX3 CYP4F3 LCN2 SERINC5 GABRP TSC22D1 GSTZ1 DDIT4 NBR1 FXR1 SEMA5A ADH1C FXYD3 CLCN3
PBX1 PLEKHA5 SELENBP1 SLC4A4 ADD3 GJA1 WASHC3 TXNRD1 WNT5A HSPB1 NEBL PDCD4 LDB2 HEY1 NUPR1 ALDH1A1 SLC7A1 MAP2K5 BMP7 BDH2 SLC3A2 TRIM2 CCPG1 PERP DPH5
CHAC1 PENK PNRC1 AQP3 PLEKHF2 HBP1 MPPED2 HNMT TMPRSS4 YPEL5 CLC KCNJ2 UCHL1 SLC7A11 IDH1 ADAMDEC1 KYNU CYP1B1 PAN2 CAMLG CLDN7 ERP29 GAS1 CLEC2B NMRK1
DNAJB9 OLFM4 REG3A ENPP4 PPP2R5C PLSCR4 MXI1 KRCC1 MBNL2 MYCL TSC22D3 CFB PBLD DCN IGFBP5 GRIA2 TMEM258 XBP1 ALDH6A1 PIR PSAT1 BTG1 CAPN1 NDUFB5 PLCB1
ANG FKBP11 SLC1A5 CYBRD1 UBE3B PPFIBP2 EAPP SH3YL1 HNRNPA1 MAOA PGAP3 RCAN1 GREM1 NDRG2 AK5 ACSL5 CSTA ARPP21 GPX2 ALDH1L1 ZFAND1 HSD17B4 NQO1 DEPTOR ORAI3
NOP53 EIF4B ATP5MC2 ATF4 NCOA1 LETMD1 OARD1 CLCA4 PLPP3 ASS1 LOX STC2 GLUL TPD52L1 C2CD5 CA2 CD58 CCNB1IP1 RCN1 XPOT DDIT3 TMEM59 PLD1 IGFBP2 SORBS2
SAT1 EVI2A CXCL12 GSTA1 SCPEP1 KRT13 ALDOB AHNAK MMP12 JCHAIN CREG1 CEMIP SLC1A4 MAT2B ADM CCNG2 BET1 EIF3F ZNF277 CEBPG AMDHD2 SEL1L MACROD1 C1S IDO1
SHMT2 SERPINI1 SLC2A10 S100A9 PHGDH TCN1 CLIC4 FOXN3 CEBPB FGFR3 PLPP2 TCEA1 SNAI2 LGR5 PLPP1 CHI3L1 CDK19 SLC38A2 SULT1A1 KRT15 ALDH3A1 CRYL1 TDP2 CRYM FTH1
TGIF1 EHF VAV3 CCNG1 SYNE2 PCK2 MME RNF130 GCLC CCDC90B CEACAM5 TXNDC15 EEIG1 LXN ZHX2

Down-regulated or lower (248):
ACKR1, ACOT7, ADIPOQ, AHNAK2, AKAP12, ALDH1A3, ALDOA, ALOX15B, ANXA3, AOC3, APMAP, AREG, ARHGAP29, AURKB, AXL, BCAP31, BHLHE40, BICD2, BIRC5, BMP2, BOP1, BTG2, BYSL, C7, CAP1,
CARD10, CAV1, CAV2, CCDC86, CCL20, CCN1, CCND1, CCND3, CD37, CDA, CDC25A, CDC6, CHGB, CLTB, COL4A1, COL6A1, COQ8A, COTL1, CRCT1, CSRP1, CST6, CTSZ, CXCL2, CXCL8, CYTH1,
DCBLD2, DCTPP1, DDX39A, DHCR24, DHCR7, DHRS2, DKC1, DKK1, DLC1, DRAP1, DSG1, DTL, DUSP4, DUSP5, DUSP6, EBNA1BP2, EBP, EDNRA, EGR1, EGR2, EGR3, EIF3B, EIF4G1, EIF5A, ELK3,
EPHA2, EREG, EZR, F2RL1, FABP7, FASN, FEN1, FHL2, FJX1, FLRT3, FN1, FOSB, FOSL1, G0S2, GAL, GEM, GINS1, GINS2, GLS, GPRC5A, GPX3, HAL, HAUS7, HBEGF, HELLS,
HMGA2, HMGCS1, HOMER3, HOPX, HPCAL1, HSPA8, HSPB8, IDI1, IER3, IFI27, IGF1, IKZF1, IL11, IL13RA2, IL32, INSIG1, IRAK1, ISG15, ITPR3, JMJD6, JPT1, KLF6, KLK5, KLK7, KRT1,
KRT18, KRT2, L1CAM, LAMC2, LAPTM4B, LCP1, LGALS3BP, LIF, LPL, MACF1, MAGEA1, MAGEA12, MAGEA3, MAGEA4, MAGEA6, MAP7D1, MCAM, MCM10, MCM4, MCM5, MCOLN1, ME1, MGLL, MICAL2, MRTO4,
MSMO1, MTF2, MXRA7, MYBL2, NCAPD3, NF2, NFIB, NOLC1, NOP56, NPTX2, NR4A1, NR4A2, NSDHL, NUDC, NUP62, ODC1, ORC6, OSBPL3, PARP12, PCNA, PDZD2, PFKFB3, PFKP, PGC, PHLDA1,
PHLDA2, PIK3CD, PKM, PLCXD1, PLEK2, PLIN1, PMEPA1, PNP, PPIF, PRDX2, PRSS3, PTHLH, PTPRE, PVALB, PWP2, RAB11FIP1, RBP4, RBPMS, RFTN1, RFWD3, RHOB, RRAD, RRBP1, RRM2, RRP12,
RUNX3, RUVBL1, SCG5, SDC4, SERPINB7, SERPINE1, SFRP1, SFTPA2, SFTPB, SHCBP1, SIK1, SLC20A1, SLC35F2, SLC43A3, SMARCA1, SMC1A, SMS, SMTN, SNRPB, SPRY4, SQLE, SRM, STK17A, TFPI2, TGFA,
TGFB1, THBS4, TIMCC, TIMP1, TNFAIP3, TNIP1, TOMM34, TOP1, TRIB1, TRIP13, TUBA4A, TUBB2A, TUBB3, TUBB4B, TUBG1, TUFT1, UPP1, VPS72, WT1, WWC1, WWTR1, ZBED2, ZWILCH
